MGS1351 Murine male age12wk tib anterior day14 post cardiotoxin injection v day0 GSE45577
Mus musculus, Enrichr library SysMyo Muscle Gene Sets

Study: GSE45577
Set type: genes differentially expressed in disease samples or models against controls
Resource: http://sys-myo.rhcloud.com/

Up-regulated or higher (264):
2900079G21Rik, 9030619P08Rik, A930003A15Rik, Abracl, Adam12, Adamts2, Adgra2, AF251705, Aif1, Aif1l, Angptl2, Ankrd1, Anpep, Anxa1, Anxa5, Apln, Apobec3, Arfgap3, Arl4c, Arl6ip5, Armcx2, Asl, Atp2a2, Axl, B4galnt1,
Bace2, Basp1, Bgn, Birc5, C1qa, C1qb, C1qc, C1qtnf6, Cacnb3, Calml4, Ccdc141, Ccdc80, Ccl8, Ccn4, Cd109, Cd276, Cd300a, Cd300lb, Cd34, Cd52, Cd68, Cd74, Cers6, Cgref1, Chodl,
Chrna1, Chrnb1, Chst1, Cilp, Ckap4, Cks1b, Clec4d, Clec7a, Col15a1, Col16a1, Col18a1, Col1a1, Col3a1, Col4a1, Col4a2, Col5a1, Col5a2, Col5a3, Col6a1, Col6a2, Col6a3, Col8a1, Crtap, Cstb, Cthrc1,
Ctsk, Ctss, Cxcl10, Cxcl9, Cyba, Cyfip2, Cyth4, Dclk1, Dnmt1, Dpysl3, E2f2, Efhd2, Emb, Ezr, Faap20, Fam114a1, Fat1, Fbln7, Fbn2, Fcer1g, Fhit, Fkbp10, Fkbp1b, Fn1, Frem1,
Frrs1, Gabrd, Gadd45a, Gamt, Gmfg-ps, Gpc4, Gprc5b, Gpsm2, Gpsm3, Gpx1, Gpx8, Grn, H19, H2-Aa, H2-Ab1, H2-DMb1, H2-Eb1, Hck, Hcls1, Hsd3b7, Hspg2, Dap, Iffo1, Ift27, Igf2,
Igfbp7, Il10ra, Inha, Iqgap1, Islr, Itgax, Itgb2, Itih5, Itm2c, Itpripl2, Kcnc2, Krt18, Krt8, Lamc1, Laptm5, Loxl2, Loxl3, Lpxn, Lsp1, Lst1, Ltbp2, Lxn, Ly86, Ly9, Fez1,
Maged2, Mamstr, Map1lc3a, Marcksl1, Mboat2, Mdk, Mest, Mfap2, Mfap4, Mgp, Mmp14, Mmp2, Mpeg1, Mrc2, Mxra8, Myh3, Myh8, Myl4, Mymk, Mymx, Ncf4, Nckap1l, Ndrg4, Neu2, Nid1,
Nid2, Nrp2, Nrros, Nt5c, Olfml2b, Parva, Pcbd1, Pcolce, Pdpn, Peg3, Pgd, Piezo1, Pak1, Pld3, Plekhg5, Plekhh1, Plxnb2, Postn, Ppic, Prpsap1, Prrg3, Tep1, Ptgfrn, Ptgr1, Ptms,
Ptprc, Rab15, Rab27b, Ralgds, Rap1gap2, Rcn1, Rnase6, Rrad, Rrm2, S100a4, S100a6, S1pr2, Sdc2, Serpinb1a, Sf3b3, Sh3bgrl3, Sh3d19, Shisal1, Slamf9, Slc25a45, Slc38a1, Slfn4, Slfnlnc, Sln, Smarcd2,
Smim3, Snx7, Sorcs2, Sox11, Sparc, Srpx2, Ssc5d, Stab1, Sting1, Stx11, Sulf2, Sypl2, Tgfb1, Thbs3, Timp1, Tlcd2, Tlr1, Tlr13, Tlr2, Tmeff1, Tmem119, Tmem164, Tmem50a, Tnc, Tnfaip8l1,
Tnmd, Tnnt2, Tns3, Lcp1, Trappc6a, Trim59, Tshz3, Tspo, Ttc9, Tyrobp, Uchl1, Ucp2, Vim, Ywhaq
